SELENOI
Homo sapiens, CM4AI KOLF21J CRISPRi Gene Perturbation Atlas, Harmonizome

Up-regulated genes (236):
ACOX2, ADGRE3, ADORA3, AFG2A, AGPAT4, AHSG, AKAP14, ALLC, ALX4, AMOTL2, ANAPC11, APOH, ARFGEF1, ASB16, ASB4, ATP9B, B3GNT4, B4GALNT1, B9D2, BCL10, BHLHA9, BHLHE40, BTNL3, BTNL9, C10orf105,
C11orf91, C16orf78, C17orf58, C1orf141, C1orf53, C1QTNF9, C6orf118, CALM1, CBX8, CCL26, CD300LG, CD33, CD80, CER1, CFI, CHIT1, CHST5, CLDN16, CLEC4G, CLRN1, CNTFR, CORO6, CPB1, CPLX3, CSNK2A3,
CSTF2T, CTAGE8, CTSW, CXCL17, CXCL2, CXCR6, CYP2C19, DBH, DEPP1, DND1, DNTTIP2, DUOX2, DYNAP, ERFL, ERICH6B, EXOC3L1, FADS6, FAM168A, FBXO4, FRMD5, GABRR1, GALNT15, GATA2, GFAP, GGN,
GHRL, GNAT3, GPAT2, GPBP1L1, GPR75, GPX5, GZMM, HES7, HEY1, HHEX, HHLA2, HID1, HJURP, HLA-DMB, HLA-G, HLX, HPX, HSD11B1, HTR1B, IGHMBP2, INSL3, ISLR2, KASH5, KCNF1, KCNIP1,
KCTD19, KHDC3L, KIAA1549, KRI1, KRT10, KRT86, L3HYPDH, LHX2, LRRC73, LRRD1, LRRTM2, LY6K, MAGEA2B, MEIG1, MLN, MMP14, MS4A4A, MST1, MTRF1L, MUC16, MUSTN1, MYL10, MYO16, NCBP1, NDUFB11,
NELFB, NMNAT1, NPPB, NUP205, OLIG1, OPN4, OR2A1, OR52H1, OR5H1, OR6J1, OSTN, PBOV1, PCDHB11, PCDHB14, PCDHGA9, PDE1B, PDZD7, PKD2L1, PLAC8, PLCH2, PLGLB2, PLIN1, POU2AF1, PPEF2, PPP1R3G,
PRRT1B, PSAT1, PSD2, PTCRA, PTGER1, PTGFR, RABGAP1L, RAD21L1, RBMX, REN, RETNLB, RFX6, RGPD3, RGS11, RGS4, RIBC1, RIMBP2, RING1, RLBP1, ROBO4, RPP38, RSPO1, RUNDC3A, RUNDC3B, SCML4,
SELE, SERPINA10, SERPINB8, SERTAD4, SHE, SHISA3, SLC22A10, SLC22A13, SLC24A5, SLC26A4, SLC26A9, SLC38A3, SLC6A4, SLCO2B1, SLITRK6, SMIM17, SMIM28, SMPD3, SPMIP9, SPSB4, SST, SSTR5, STYXL2, SUN3, SURF2,
SYCE2, SYK, TBATA, TBC1D28, TBXT, TDRD9, TECRL, TEX53, TGM1, TIPE2, TLNRD1, TLR4, TLR5, TM4SF20, TMEM176A, TNFRSF13B, TNNI1, TPPP2, TRAM1L1, TRIM10, TRIM50, TTC36, TTR, TXNDC8, UPB1,
UTS2R, VARS2, VPS37B, WBP2NL, WFIKKN2, ZEB2, ZMYND10, ZNF585B, ZNF726, ZNF740, ZNF98
